Organism: Homo sapiens
Source: Enrichr library LINCS L1000 Chem Pert
Set type: genes differentially expressed after treatment with a drug or compound
Resource: https://clue.io/

Up-regulated or higher (186):
CDC14A, GABRA3, PKP3, FBXL12, HERC6, IGF1R, NPM3, EPN2, DSG2, ARHGAP35, PTGDR, FBN1, SMC1A, ACP2, EZH1, SLC25A13, TKFC, ITGA4, GAPDH, PTK2B, ENSA, CRY2, C5, FOXJ2, GREM2,
CAV3, CNTN1, BHLHE40, HBEGF, HLF, HOMER2, CYBB, DLEC1, POLE2, ACVR1B, ELAC2, CEP76, CHRNA9, EPOR, COQ8A, FOXRED2, ATP6AP2, EDEM3, COQ8B, ARHGEF3, DDX31, UBQLN2, ENTPD1, FDFT1, NPC1,
FOXC2, H2BC21, APEH, CTRB2, ANP32A, FERRY3, CHEK1, AASS, BAP1, CAV2, MVB12B, JPT2, C11ORF48, KDM4B, HSD17B11, IKBKE, ERVMER34-1, KAZALD1, COL4A3, CRCP, PCLAF, SYNGR3, INVS, EN1, CDHR1,
CARMIL1, EIF3M, ETV2, ACP1, DICER1, RALBP1, ABCA5, HCRTR2, ATP2B1, CALM3, YJU2, UBE2C, COLGALT2, DNMT3L, HNF4G, GDI2, RNF34, OR2J3, CORIN, BTF3P11, CCDC144A, CRTAP, HSPH1, SSBP2, HDGFL3,
DPM2, VWA7, CETN1, ABR, PLS1, NPM1, PYY, ICA1, ATG13, CACNG4, CACNG5, ITCH, RBX1, MAIP1, UNC93B1, ARHGAP33, LOXL1, ACTG1, ETV5, CDKL1, PAX4, AGO2, EGF, ITPR1, CYLD,
CSN1S1, KIF15, ADCYAP1, RPA2, NTRK2, AKR1C2, ELAVL1, ATRAID, EFNB1, ASRGL1, SNX6, CCR9, CZIB, ADH5, CACNA1D, ERLIN1, BBLN, LAP3, DCLRE1C, ASMTL, HEMK1, REG1CP, CA14, MAP3K7, CCL25,
COX16, DNAJC6, GYG1, FRS3, FAIM, FSCN1, COPZ2, TRMO, REEP5, AGGF1, NALF1, CPED1, CFH, SH3BP5, DNAJB1, PRKAG2, PLCE1, SPATA6, TBC1D1, NABP1, UCP3, TMEM39B, CREB1, BATF, IGHM,
DPF2, CBLL1, BRD3OS, FAM20B, ATP11B, CPD, GCFC2, AMACR, FOXE1, ARID1A, ZC3H7B

Down-regulated or lower (157):
ABHD5, ACOX1, ACTR5, ADAM3A, ADO, AFM, AGER, AGXT, AKTIP, ALDH6A1, ALDOA, AMELY, ANAPC5, APOA1, APOOL, APP, ARAP2, ARHGAP1, ARL1, ARL3, ARL6IP4, ARMC8, ASB8, ASGR1, ATIC,
ATP6V0E1, ATP6V1D, ATP8B2, ATP8B4, ATP9A, ATXN2L, ATXN7L1, B4GALT7, BABAM2, BBLN, BCL6, C2CD2, C2orf72, CALR, CAPN9, CASP7, CCNC, CD164, CD7, CDC14B, CDC16, CDS2, CES3, CHD3, CHIC2,
CLEC1B, CLEC5A, CLSTN1, CMA1, CMPK1, CNOT4, CNTNAP1, COL4A6, COL5A1, COPB2, COX7A2, COX7B, CPNE3, CR2, CREBBP, CRYBB1, CRYZ, CTNNA1, CUL3, CYB5B, CYP1A1, CYP2C9, CYP3A43, DAXX, DCAKD,
DEGS1, DENND1B, DLK2, DNAH3, DNAJB5, DPT, DSP, DYRK1B, EGFR, ELK4, EPHB1, ETAA1, FAM182B, FH, FKBP1A, FLAD1, FLJ11292, FOLH1, FRMPD4, GABRR2, GAL, GALR3, GAS7, GATA3, GFPT1,
GML, GNPAT, GPX1, GPX7, GUCY1A2, HLA-DMA, HMMR, HOXB8, HPCAL4, HSPA1A, IGF2R, IGFBP1, IKBKE, IL1R1, ITFG1, KIFBP, LINC01565, LRRC41, LSR, MACF1, MBTPS1, MEST, MYO10, NIBAN1, NOTCH1,
NPEPL1, NQO2, NRSN2, NRTN, NUP133, PAK6, PCM1, PLXND1, PMS2P3, PRMT8, PSMB10, PSMG1, PTPRC, RAB27A, RAB31, REEP4, RPA1, RREB1, SACK1E, SATB1, SPAG7, SRC, STAT5B, SYNE2, TEDC2,
TGFBR2, TJP1, UBE2L6, WNT7A, WSB2, ZDHHC6, ZNF451

Set: CPC018 MCF7 24H-arp 101-10.0
